Organism: Homo sapiens
Source: Harmonizome dataset LINCS L1000 CMAP CRISPR Knockout Consensus Signatures
Set type: gene perturbation
Association: gene-gene associations by differential expression of gene A following perturbation of gene B
Measurement: gene expression by L1000 assay

Increased expression (249):
DNAJA3 CXCL14 CXCL9 FABP4 C1QA FSTL1 TIMP3 RTN2 C1QB GBP1 SPARCL1 P3H2 TNS3 JCHAIN CD36 CXCL10 CAV1 ASPN SPRED2 TPSAB1 PDGFD DIPK1A PRDX2 SLC38A1 CILP
HOPX ACKR3 CD320 MTCL1 FBN2 NNMT PHACTR2 DYNLL1 BST2 RNPS1 GNAS TSPAN12 ADGRF5 CCL19 MT1E LOXL2 TXLNA RGS5 RNASE1 VWF OSBPL10 NAV2 SERPING1 SPINK1 PCDH17
C1R LIMA1 PLA2G2A IDO1 IL32 ADRA2A CEBPA EGLN3 IFI27 AXL CDK11A KRT18 AQP3 FHL1 RARRES2 HSD17B2 GNG10 PLS3 CA2 TES TIMM17B PLXNA2 MAP3K7CL FOXF1 C1S
PDGFC CD40 CAPN15 THOC6 TENT4A CXCL11 ACTN4 HPGD SLC39A14 SLCO4A1 TFPI GLS SUB1 PLEKHA5 PLVAP MN1 LRRC17 RGS13 STXBP2 PLXNC1 ELK3 TGFB1 COL3A1 MEX3D GSTA1
CAPRIN2 EXT1 PCK1 FAM13A PLIN1 FBLN2 PCMTD2 CCNA2 TAGLN CSF2RB A2M ZBTB20 ZEB1 ADIPOQ KANK1 GNG11 SLC20A1 SDC1 HLA-DPA1 PAFAH1B1 BCAT2 MBOAT7 EHD2 SOWAHC CXCL13
FGFR1 RGS16 UGT2B17 CCNL2 SMPDL3A PROCR TACC3 ZWINT RIN2 BEX3 AMIGO2 PFAS PMP22 PGF SH3BGRL IMPA2 CERS4 TNFRSF1A DENND5A ENPEP VCAM1 ANGPTL2 ID1 IL18 ADAMDEC1
UGT2A3 PMM2 MFAP4 SLIT2 CACNA2D2 GSAP GNA11 SPRY4 TMEM165 TMEM45A SEPTIN10 DUSP5 PCSK6 MTA1 FLT1 COPS7A CREB1 CPB1 HMGCS2 TNNI2 IGF1 MGRN1 LAMC1 PFN1 ABHD17A
MIR22HG FILIP1L SLC29A1 ANKRD10 NOTCH2NLA EFNB2 PLAGL1 FOXF2 SLC16A1 SEMA6A SDC4 BMP2 MEOX1 COL4A5 FBLN1 SLC7A5 SNX7 CAVIN3 PCGF3 UQCR11 KRT17 ADARB1 AMOTL2 TMEM176B CALR
DAZAP1 PAPOLA PDLIM7 PEG10 TMEM204 NOP2 PLD3 SCGB1D2 PLCB3 CYB5A CRCT1 TTN P2RY14 TRIO IKBKG ZMIZ1 SLC6A3 CPE TARDBP PDZD2 GTSE1 LAMA5 SLC6A8 TIMM13 RXRA
FRY NSD2 LOXL1 SDCBP LGALS13 FXYD6 NUAK1 TNFRSF25 PRDX4 MXRA7 CTSK COL4A6 BCAP31 LUC7L3 DUSP7 ARAP3 NEMP1 DDX17 THBS4 GJA1 CDH5 H1-0 PLEKHM1 MET

Decreased expression (250):
LCN2, CYP1B1, RARRES1, KRT19, CXCL8, TPD52L1, LTF, S100A9, KYNU, MAL, STEAP1, UCHL1, GABRP, CLDN10, RAB25, ALDH5A1, S100P, CXCL5, CALB1, SYT1, MLF1, DEFB1, SERINC5, ELF3, CYBA,
NQO1, NT5E, HERPUD1, MUC5B, EYA2, ABCG2, CSGALNACT1, SH3YL1, CAMK2N1, ETFB, ANXA1, CLEC11A, H1-2, COCH, ASRGL1, TCN1, TFDP2, EPCAM, SSBP2, CSTA, PROM1, SNAP25, ZMAT3, PNMA8A, MUC16,
METRN, NEBL, TACSTD2, ALDH1A3, MSMB, MYB, DDX11, IPO13, COBL, NID2, PCDH9, TSPAN31, DHRS3, ZIC1, IGFBP2, GPM6B, KLK6, STC1, S100A12, RNF144A, SORD, SLC1A1, PLCB1, BPHL, VCAN,
MGP, DNTT, FAM171A1, SERPINA3, CDH1, PLP1, GREB1, CA12, CHI3L2, CRISP3, STIMATE, S100B, MAP1A, CEMIP, HOXC6, RAMP1, PTGES, HS2ST1, TSPYL5, GALNT12, PRAME, RGS10, SNHG32, S100A8, NTS,
STMN4, DAXX, KRT81, SLPI, PTBP3, FA2H, VLDLR, H2AC25, SERPINA5, CLDN8, AZIN1, H2AC6, NKX3-1, DIRAS3, MAP2K6, ERMP1, QPCT, ACOT13, KLK11, CLMN, SLC5A6, IDH2, B3GNT2, ERAP2, NME4,
FCN1, KLK10, CARMIL1, BMERB1, MFAP3L, DKK1, NMD3, ANXA11, NME5, PLIN3, TUBB2A, BID, NEU1, PRKCA, H2BC5, DHRS9, GLUL, S100A7, RAB40B, ARPP19, TFF1, INHBA, ESRP1, CLDN3, DDAH2,
DEPTOR, IQCK, NUDT4, TESC, FOXC1, ITGB3, BLTP2, RCAN1, CRYM, PDP1, FAR2, BST1, SLC4A1, ADD3, PRKCB, DNAJC6, ADO, PECR, PENK, GLDC, PMP2, NFYA, SELL, GRB14, F5,
PDE9A, TP53I3, TNFAIP3, AKAP12, TARBP1, NRCAM, MYRF, TREM1, GNG4, PLAUR, BPGM, MRS2, CXCL3, SEMA3B, GPM6A, CLDN7, KLF6, SOX10, PHLDA2, CCL20, PDZK1IP1, FGF1, SPA17, CRYAB, NELL2,
MDK, CXADR, TMOD1, MX1, CYB5B, PEG3, IFT20, TMPRSS4, ZNF331, KRT15, SERPINB2, AGTPBP1, UQCRH, PSAT1, WFDC2, CHPT1, DIP2C, UFC1, SNCA, CNOT4, MYO5A, LZTS3, ABHD11, RAB31, NUDT9,
SERPINB9, SORBS2, PCP4, MUC4, ALDH3B1, SRC, YPEL5, NKX2-1, NUDT11, TSPAN1, CHGB, AP1S1, WWOX, SAV1, FOLR1, CCDC6, STAT3, FXR1, PITX3, NDRG1, EEF1A2, PEBP1, HSPD1, RELN, MED6

Gene set: ALDH1A2
aldehyde dehydrogenase 1 family, member A2. This protein belongs to the aldehyde dehydrogenase family of proteins. The product of this gene is an enzyme that catalyzes the synthesis of retinoic acid (RA) from retinaldehyde. Retinoic acid, the active derivative of vitamin A (retinol), is a hormonal signaling molecule that functions in developing and adult tissues. The studies of a similar mouse gene suggest that this enzyme and the cytochrome CYP26A1, concurrently establish local embryonic retinoic acid levels which facilitate posterior organ development and prevent spina bifida. Four transcript variants encoding distinct isoforms have been identified for this gene. [provided by RefSeq, May 2011] (NCBI Entrez Gene Database, 8854)
Link: https://ncbi.nlm.nih.gov/gene/8854
